Organism: Homo sapiens
Source: Harmonizome dataset LINCS L1000 CMAP Signatures of Differentially Expressed Genes for Small Molecules
Set type: small molecule perturbation
Association: gene-small molecule associations by differential expression of gene following small molecule perturbation
Measurement: gene expression by L1000 assay

Increased expression (35):
1060P11.3 AKR1C1 APOC1 APOE CADM1 CCL19 CD24 CDC50B CDH1 CPA3 CXADR ENPP2 FBLN1 FGFR3 GATA3 GPM6B HEY1 HLA-DQA1 HLA-DQB1 ID3 ID4 INA ITM2A JUNB OLFM1
PECAM1 PFKL RTN1 SFTPC SPP1 TNFSF10 TSPAN7 TUSC3 ZIC1 ZNF589

Decreased expression (34):
PRUNE2, CYP1B1, SMAD3, CBR3, ADORA2B, AZGP1, JADE2, FZD7, GAS1, DUSP4, LY6E, XIST, IRS2, HMGA2, PHLDA2, TIPARP, FOSL1, E2F2, CCNF, RARRES1, PER2, STX1A, ADO, THBS1, IFITM1,
NOTCH2, JMJD6, WT1, PIP, PAN2, ANPEP, DKK1, PHLDA1, GSAP

Gene set: BRD-K92571446_WZ-3105_MDAMB231_3_h_0.04_um
